BB-31-EB45_0.01uM
Homo sapiens, Harmonizome dataset NIBR DRUG-seq U2OS MoA Box Gene Expression Profiles

Dose=0.01uM, Pfi-4, BRPF1B;BRPF1B inhibitor targeting BRPF1 (Novartis, 40642506)

Link: https://pubchem.ncbi.nlm.nih.gov/compound/40642506
Set type: drug perturbation
Association: gene-drug perturbation associations by differential expression of gene following drug perturbation
Measurement: gene expression by RNA-seq

Increased expression (17):
- GAPDH (glyceraldehyde-3-phosphate dehydrogenase)
- RPS18 (ribosomal protein S18)
- PPIH (peptidylprolyl isomerase H)
- RPS16 (ribosomal protein S16)
- CDC20 (cell division cycle 20)
- OAZ1 (ornithine decarboxylase antizyme 1)
- RPS28 (ribosomal protein S28)
- MYL2 (myosin light chain 2)
- RPL18A (ribosomal protein L18a)
- UBL5 (ubiquitin like 5)
- SERP1 (stress associated endoplasmic reticulum protein 1)
- MYL9 (myosin light chain 9)
- LGALS1 (galectin 1)
- TMSB10 (thymosin beta 10)
- RPS11 (ribosomal protein S11)
- DDTL (D-dopachrome tautomerase like)
- PPDPF (pancreatic progenitor cell differentiation and proliferation factor)

Decreased expression (7):
VPS52, TUSC3, SNW1, CHCHD4, LAMA1, DGKA, CDC42SE1
